SLC30A7
Homo sapiens, Harmonizome dataset LINCS L1000 CMAP CRISPR Knockout Consensus Signatures

solute carrier family 30 (zinc transporter), member 7. Zinc functions as a cofactor for numerous enzymes, nuclear factors, and hormones and as an intra- and intercellular signal ion. Members of the zinc transporter (ZNT)/SLC30 subfamily of the cation diffusion facilitator family, such as SLC30A7, permit cellular efflux of zinc (Seve et al., 2004 [PubMed 15154973]).[supplied by OMIM, Mar 2008] (NCBI Entrez Gene Database, 148867)

Link: https://ncbi.nlm.nih.gov/gene/148867
Set type: gene perturbation
Association: gene-gene associations by differential expression of gene A following perturbation of gene B
Measurement: gene expression by L1000 assay

Increased expression (248):
LYZ LTF GAPDH EFEMP1 S100A8 S100A9 OLFM4 LCN2 IDH2 NIBAN1 CYP1B1 MMP9 ALOX5 DCXR CDH3 PLN CTSH MMP12 CHI3L1 CSTA SERPINF1 CD52 SNCA CD2 CRYBG1
DEFA4 PPP3CB PLBD1 TMEM14B CSRP3 TPSAB1 DPYD CNTN1 HOPX ACP3 FCN1 DLGAP5 NEK2 STEAP1 MGP HMGB2 SLC4A1 MAOA PCP4 CCNA2 HBD MNDA PSIP1 NPY GSAP
CIAO3 RLIG1 MEIS2 PRKAR2B ALDH2 CDCA4 DES HBB LST1 CCNB2 CETN2 SRGN ENO2 NFATC3 ACO1 AURKA FUCA1 CD3D KYAT3 COCH ACSL1 FGFR3 FBLN1 RACGAP1 MDFIC
DMBT1 IL7R GNG10 FXYD2 S100A12 CST3 COL5A2 NMU RNASE6 COPS4 RPA3 NUDT1 SERPINA1 CHKB LTB TMX4 GLB1L2 CD48 PSRC1 NIPSNAP2 THYN1 KRT15 CHMP6 NUDT11 TNC
POLE2 CLEC4A KLRB1 MOXD1 EPHB2 LTBP1 CENPU TMEM158 ITGB3BP NCAPD3 H1-0 TMPO BPI BIRC5 CNN3 LPAR6 RPS4Y1 C1orf54 LMO3 EIF2AK2 C7 GCA PDGFC IGFBP5 PKP1
ANP32E CNN1 PID1 FPR1 FGR PPP1R3C SLC6A8 MAD2L1 CCL19 NDUFA5 RFC3 CEACAM6 TRMT5 CDK14 CCL5 DEK RGS10 TYROBP CTNNAL1 NRGN CYRIA GPR65 PRKD3 CAPG UBAC1
SIVA1 PKM PPP2R3C MAL FGFBP1 FCGR2B GZMB SEC23A MPP1 LMOD1 ADH1B ADAM9 SPTSSA SPCS3 CAMP HAUS4 CTNNBIP1 SPARC SMAGP STMN1 CRYL1 ESD ELOVL6 EPAS1 PTK2
HMGN4 NPM3 HADHA HMMR AKT3 ABHD10 BLM BCL2A1 INSIG1 EAPP UBE2E3 PKIA LTA4H NBL1 CPVL PGD AK4 APIP ZDHHC4 LRRC40 GGH RDH11 NME4 CLEC10A CLEC7A
CCNB1IP1 NUSAP1 MYH11 THOC7 RAB27A CST7 VRK1 HMBS ENC1 ARHGEF12 CRLF1 CAPZA2 HMGCR PLOD2 IFI30 RCBTB2 ASGR2 COMMD8 AHSP VCAN RMI1 IFT52 RASGRP1 RPA2 EMC9
TREM1 SERP1 PTGER3 FXYD3 MYBL2 NQO2 IL1RN CCNI PTTG1 RPS5 BCL11A TCL1A ACTG2 CD1C CLEC5A RAD23B RAB25 LBR HCK MFF STK39 ITGAE NPRL2

Decreased expression (249):
MAP7, IFI27, SCGB2A2, IFIT1, PUF60, ISG15, KRT7, MBD1, HMOX1, KLF6, SCGB2A1, AKR1C3, TENT5A, IFI6, PLK2, SCGB1D2, MX1, DNAJC12, POLG2, MGLL, XIC, ABCG2, PLAAT3, CASP10, TAP1,
DHRS2, DUSP5, PODXL, FNDC3B, SOX4, MSX1, GADD45A, RSAD2, STK10, GOLGA8A, OLFML2A, IFI44L, SLPI, IFIT3, NFKBIA, TAC1, LGALS3BP, HOXC6, MTUS1, CDKN1A, IRF7, NEAT1, AMDHD2, HSD17B2, CGA,
INSR, OAS3, DUSP4, HSPA1A, GUSBP3, LY6E, H2BC5, PIEZO2, IER5, QPRT, BST2, REEP1, CASP2, SLC38A1, IGF1R, TSC22D2, DSP, RBMS1, ZBTB35, MCM2, ADAM10, AKAP8L, MVP, TNFRSF10B, MYOF,
GRAMD2B, BHLHE41, SCRIB, AMIGO2, KLF5, HSPB8, SPATA20, CRIP1, JMJD6, ZC3HAV1, DDX3X, KLK5, PNN, SERPINA5, WT1, C21orf91, MAST4, OAS2, NPIPB3, IL6R, EIF2S3, SLC30A1, KRT17, CLU, TCTA,
IFI44, ADGRG2, RAB11FIP1, RRAGC, HMBOX1, ABLIM1, STIP1, CDIPT, FHL2, DAPK1, TPD52, CTSA, SLC12A2, RNF103, ENPP1, DNAJA1, EFNA1, RUNX3, TM4SF1, VCL, ZNF165, GAB2, MX2, NCOA3, EFHD1,
SPINK2, BRD2, SLC39A14, COL4A2, PXDN, KRT14, NOTCH2NLA, DDX21, OGT, OSBPL10, NNMT, CDR2L, EIF5A, KRT18, BTBD3, PMAIP1, ISG20, CCN2, PLPP2, DOCK9, SUSD6, TPBG, KRT8, SMAD3, CARMIL1,
SLC27A6, SNAI2, TFAP2C, MARCHF6, OSR2, ANKRD11, ATF3, ASS1, BRD4, AKAP12, KCNK1, FOLR1, RHOF, MYC, AGAP1, PSMB8, IGF2R, NBPF10, EEF1A2, MAMLD1, MYRF, NRCAM, ADAMTS1, OXTR, STX16,
SPATS2L, SQSTM1, UCP2, GPRC5B, GSN, KLF4, PDCD6, ESR1, RET, GCH1, ZNF91, JMJD1C, PERP, IRF1, PELI1, EIF6, NAT1, RBM39, PEG10, CRYAB, SGK1, HECA, MRPS30, ATP6V1C1, FNBP4,
CA2, CUX1, ADAMTS5, RIGI, ACKR3, SLC26A2, ADCY9, MFAP5, SOX17, SOWAHC, ETNK1, LAMA5, TRIM36, PPP1R15A, LAMP1, MARCKS, SIK1, ZMAT3, KLHL24, MAGEA3, FOSB, BMP2, ZC3H12A, CALCOCO2, SAT1,
RASIP1, SLC12A7, CCNG2, CHGB, DNAJA3, PRDX1, CCL8, SETD5, UTP3, NAA15, PMP22, SLC38A2, PKD1P1, SCG5, PRSS23, RSRC2, DUSP7, PLIN2, TERF2IP, COL4A5, DNAJB2, LAPTM4B, MCL1, SPTBN1
